Organism: Homo sapiens
Source: Harmonizome dataset CMAP Signatures of Differentially Expressed Genes for Small Molecules
Set type: small molecule perturbation
Association: gene-small molecule associations by differential expression of gene following small molecule perturbation
Measurement: gene expression by microarray

Increased expression (100):
YY2, PIK3CG, SYMPK, FGL1, FANCF, POLR3G, TEP1, DHX34, NIPBL, ANKRD36, PMFBP1, DNASE1L1, SLC30A5, EEF2KMT, BPI, ADK, MED27, KIF3C, FGFR1, SWAP70, ZNF552, EIF5B, PER2, MTFR1, SVIL,
DEAF1, TSC22D4, LRP3, TAOK3, FUT8, ATP2A2, C1RL, ACOX3, SLC8B1, RANGAP1, UNC93B1, IKZF5, SMG1, PLCB1, PPARD, DTNA, HERC3, RASSF1, TNPO3, NPR2, MZT2B, SEC24A, KCNMB4, PRKDC, TRIM14,
RMND5A, PFKFB4, ABAT, KLF13, DLG4, NDRG2, MCTP2, HAUS6, MGC12488, PPP1R7, PDLIM7, CPT2, SLCO4C1, CACTIN, GK3, LDLR, KCND3, NSUN6, SCARB1, INO80B, ITFG2, TXNL4A, NFS1, PI4KB, RTN2,
RAB11FIP5, LPAR1, ANXA11, SH3BP5, UBE2O, ZNF76, ZMYM2, APBB1IP, JUN, RNMT, LDB1, RNFT1, SIGLEC7, MYOZ3, ZFX, CYB561, CCNT2, C5, ANKRD12, RPL10, MTRR, WWP2, ASPSCR1, WNT6, ERF

Decreased expression (98):
ACP6, ADA2, AGBL5, ALS2CL, ANKRD13C-DT, ANTKMT, AP4M1, APOBEC3C, APOLD1, ARID5A, ARMC6, BAHD1, C6orf47, CCL2, CCS, CD82, CHMP1A, CIC, CLCF1, CLSPN, CNR2, COMMD9, CTAGE9, DGAT1, DPY19L2P2,
EEF1A2, EPHB6, FCGRT, FHIT, FICD, FKBP9, FLCN, FOSB, FOXN2, GATC, GBF1, GNA13, GPR65, GSR, GSTCD, H1-4, H2BC10, H2BC21, HOOK2, HYMAI, IGLL3P, KLHDC4, KPTN, LHFPL6, MOGS,
MPZ, MYL5, MYO19, NINJ1, NINJ2, NSD1, NUDT2, ODF2, OSGEPL1, PAFAH1B2, PEX26, PPDPF, PSME3IP1, RBM15B, RNF122, RNF141, RPS6KB2, RWDD2A, S1PR4, SALL2, SAP30L, SLC7A7, SMYD5, SNRPC, SNX15,
STK16, STX1A, STYXL1, TAF15, TBXAS1, TCEA2, TGFBR1, THEM6, TMEM242, TNFRSF12A, TRDMT1, TRIM25, TSLIG2, TSPAN32, TUBA3C, TUBB2A, UPP1, UTP20, ZBTB48, ZNF574, ZNF665, ZNF668, ZNF747

Set: chlorogenic acid-1346
